Berbamine (dihydrochloride)_HepG2/C3A
Homo sapiens, Harmonizome dataset Tahoe Therapeutics Tahoe 100M Perturbation Atlas

Berbamine (dihydrochloride) perturbation in HepG2/C3A cell line (Tahoe Therapeutics)

Set type: drug perturbation
Association: gene-drug perturbation associations by differential expression of gene following drug perturbation
Measurement: gene expression by RNA-seq

Increased expression (100):
SERPINE1, PLOD2, FN1, HSP90AB1, TF, RALGAPA2, MAN1A1, FBF1, PCBP2, DSPP, HSP90AA1, SPTBN1, ELL2, SESTD1, VEGFA, PTPRM, DOCK4, KIF1B, PABPC1, MAP4K4, DDIT4, RPL3, PTTG1IP, RPL11, FNDC3B,
PTBP3, HNRNPA1, CAMTA1, AFDN, PSME4, PEG10, HELZ, ID2, SCD, SERPINA1, CPE, KIF5B, FMNL2, ITPR2, LRRTM4, RBPJ, HNRNPR, ANO6, TRA2A, CADM1, PRAG1, WNK1, EEF2, RERE, GRK3,
FHIP1A, RBM39, APOH, TRIM26, NEDD9, SOS1, RSRC2, ROBO1, INSIG2, VMP1, HLF, PHYHIPL, LDHA, OLA1, SRRM2, TNS1, TCF7L2, BNIP3, SF3B1, A2M, EPS8, MATR3, AHSG, EPB41L2, WAC,
EEF1A1, YBX1, MYO1B, VPS54, ARHGAP12, QKI, NFIA, ASCC3, TBC1D8, TGOLN2, TNFAIP3, NEDD4L, PRELID2, RAPGEF2, NAMPT, HSPD1, BCLAF1, SRRM1, NCKAP1, SFPQ, HMGCS1, DDX39B, KIZ, EGLN1, CTNNA1

Decreased expression (100):
- AKAP12 (A-kinase anchoring protein 12)
- TMSB10 (thymosin beta 10)
- GAPDH (glyceraldehyde-3-phosphate dehydrogenase)
- IGFBP1 (insulin like growth factor binding protein 1)
- TPT1 (tumor protein, translationally-controlled 1)
- MT2A (metallothionein 2A)
- APOA2 (apolipoprotein A2)
- FRMD5 (FERM domain containing 5)
- TM4SF1 (transmembrane 4 L six family member 1)
- NPAS2 (neuronal PAS domain protein 2)
- DCBLD2 (discoidin, CUB and LCCL domain containing 2)
- TIMP1 (TIMP metallopeptidase inhibitor 1)
- STAT1 (signal transducer and activator of transcription 1)
- GPC6 (glypican 6)
- NKD1 (NKD inhibitor of Wnt signaling pathway 1)
- EHBP1 (EH domain binding protein 1)
- ZBTB20 (zinc finger and BTB domain containing 20)
- VCL (vinculin)
- RPS19 (ribosomal protein S19)
- RIGI (RNA sensor RIG-I)
- DLC1 (DLC1 Rho GTPase activating protein)
- ASPH (aspartate beta-hydroxylase)
- PITPNC1 (phosphatidylinositol transfer protein cytoplasmic 1)
- RPS24 (ribosomal protein S24)
- ITGA2 (integrin subunit alpha 2)
- GNB1 (G protein subunit beta 1)
- FOXP1 (forkhead box P1)
- ACTN4 (actinin alpha 4)
- IMMP2L (inner mitochondrial membrane peptidase subunit 2)
- RPS8 (ribosomal protein S8)
- PTCHD4 (patched domain containing 4)
- MX2 (MX dynamin like GTPase 2)
- H1-0 (H1.0 linker histone)
- GCC2 (GRIP and coiled-coil domain containing 2)
- AGAP1 (ArfGAP with GTPase domain, ankyrin repeat and PH domain 1)
- ATXN1 (ataxin 1)
- DNAH17 (dynein axonemal heavy chain 17)
- MAGI2 (membrane associated guanylate kinase, WW and PDZ domain containing 2)
- RPLP1 (ribosomal protein lateral stalk subunit P1)
- FERMT1 (FERM domain containing kindlin 1)
- RPL36 (ribosomal protein L36)
- CD55 (CD55 molecule (Cromer blood group))
- PGK1 (phosphoglycerate kinase 1)
- IFI6 (interferon alpha inducible protein 6)
- GMDS (GDP-mannose 4,6-dehydratase)
- GRB10 (growth factor receptor bound protein 10)
- KRT8 (keratin 8)
- SP100 (SP100 nuclear body protein)
- NCOA7 (nuclear receptor coactivator 7)
- PDLIM5 (PDZ and LIM domain 5)
- SPRED2 (sprouty related EVH1 domain containing 2)
- ITGAV (integrin subunit alpha V)
- RPL31 (ribosomal protein L31)
- AGO2 (argonaute RISC catalytic component 2)
- RPS27A (ribosomal protein S27a)
- ZMYND8 (zinc finger MYND-type containing 8)
- S100A9 (S100 calcium binding protein A9)
- IFITM1 (interferon induced transmembrane protein 1)
- RAB7A (RAB7A, member RAS oncogene family)
- NRIP1 (nuclear receptor interacting protein 1)
- EIF4G3 (eukaryotic translation initiation factor 4 gamma 3)
- RPL23 (ribosomal protein L23)
- ARHGAP5 (Rho GTPase activating protein 5)
- FNDC3A (fibronectin type III domain containing 3A)
- EGR1 (early growth response 1)
- SMURF1 (SMAD specific E3 ubiquitin protein ligase 1)
- TNFSF14 (TNF superfamily member 14)
- MAP1B (microtubule associated protein 1B)
- ARPC2 (actin related protein 2/3 complex subunit 2)
- TRMT11 (tRNA methyltransferase 11)
- EIF2AK2 (eukaryotic translation initiation factor 2 alpha kinase 2)
- DDX5 (DEAD-box helicase 5)
- RPL35A (ribosomal protein L35a)
- HIF1A (hypoxia inducible factor 1 subunit alpha)
- RSU1 (Ras suppressor protein 1)
- SERPINA3 (serpin family A member 3)
- NFE2L2 (NFE2 like bZIP transcription factor 2)
- ENKUR (enkurin, TRPC channel interacting protein)
- PCNX4 (pecanex 4)
- AMBP (alpha-1-microglobulin/bikunin precursor)
- SNTB1 (syntrophin beta 1)
- RPS21 (ribosomal protein S21)
- HSPA5 (heat shock protein family A (Hsp70) member 5)
- SMYD3 (SET and MYND domain containing 3)
- RPL9 (ribosomal protein L9)
- FTL (ferritin light chain)
- CP (ceruloplasmin)
- LPP (LIM domain containing preferred translocation partner in lipoma)
- MARCKS (myristoylated alanine rich protein kinase C substrate)
- PARP14 (poly(ADP-ribose) polymerase family member 14)
- KRT19 (keratin 19)
- MT1X (metallothionein 1X)
- UBXN4 (UBX domain protein 4)
- RPL12 (ribosomal protein L12)
- RPLP2 (ribosomal protein lateral stalk subunit P2)
- GPC3 (glypican 3)
- OSMR (oncostatin M receptor)
- LRRFIP1 (LRR binding FLII interacting protein 1)
- ZNFX1 (zinc finger NFX1-type containing 1)
- CCDC91 (coiled-coil domain containing 91)
